# CPC003 VCAP 24H-cccp-10.0

Organism: Homo sapiens
Source: Enrichr library LINCS L1000 Chem Pert
Set type: genes differentially expressed after treatment with a drug or compound
Resource: https://clue.io/

Up-regulated or higher (119):
AASS, ABCC6, ACRV1, ACTG1, ACTL7A, ADCK2, ADCY2, ADH5, AFF1, AGPAT3, AGPAT4, ALDH18A1, ALDH6A1, ALDH7A1, ALOX5AP, ANK2, AP3S2, ASMT, ATP2A3, AVEN, BCLAF1, BMP7, BTF3P11, BTN3A2, C11orf71,
C2CD2L, C2CD5, CA4, CAPRIN1, CASP10, CBLL1, CCDC92, CCKAR, CCNC, CCR9, CD33, CD55, CDC14B, CDKN2D, CEP76, CLU, COCH, COLGALT2, CPD, CRBN, CREB1, DCAF11, DHX9, DLAT, DNAH6,
DPYSL4, DRD2, EPB41L1, EPM2A, ERGIC3, ETAA1, EXO5, FBXO9, FDFT1, FGA, FLJ42627, GADD45B, GATD3, GHR, GNRHR, GOLGA2, GRID2, GRN, GUCY1B1, HEG1, HEMK1, HSD17B11, HTR3A, IDH2, IFT122,
IKBKE, INTS9, IQGAP1, ISYNA1, JMJD7, JPT2, KIF2C, KNL1, LMO4, MELK, MEST, MTCL1, NKAPD1, NPHP4, NPR2, NPRL2, NRTN, OGFOD2, P2RY2, PATJ, PAX4, PGM1, PIGF, PLCE1, POLG2,
PPP1R14B, RABEPK, RBM15B, SKIC2, TANK, TCP11L1, TLCD3A, TLE6, TMEM97, XK, ZNF783, ZNF787, ZNF79, ZNF821, ZNF862, ZNF91, ZNHIT2, ZNHIT3, ZNHIT6

Down-regulated or lower (42):
ABHD2, ACOX1, AKR1B1, ARHGEF2, BGN, CABIN1, CACNB1, CCND3, CDC16, CDKL5, CHST3, CLINT1, CNPY2, CTBS, DAXX, DDX28, DNPH1, DTNA, EFCAB14, FAM234B, FXYD3, GGNBP2, IGSF3, IL16, ITIH4,
KIF22, KRT19P2, L1CAM, LMX1B, LOX, MRPS2, NENF, P4HA2, QTMAN, SEC63, SGCB, STMN1, TBC1D1, TEDC2, TFDP2, WASF3, ZSCAN2
